Organism: Homo sapiens
Source: Enrichr library LINCS L1000 Chem Pert
Set type: genes differentially expressed after treatment with a drug or compound
Resource: https://clue.io/

Up-regulated or higher (122):
- C6orf120 (chromosome 6 open reading frame 120)
- CERS4 (ceramide synthase 4)
- DST (dystonin)
- CASQ2 (calsequestrin 2)
- CYP1A2 (cytochrome P450 family 1 subfamily A member 2)
- CDC20 (cell division cycle 20)
- CBLL1 (Cbl proto-oncogene like 1)
- DPM2 (dolichyl-phosphate mannosyltransferase subunit 2, regulatory)
- ETV2 (ETS variant transcription factor 2)
- GMNN (geminin DNA replication inhibitor)
- GNL3L (G protein nucleolar 3 like)
- ABL1 (ABL proto-oncogene 1, non-receptor tyrosine kinase)
- TBC1D1 (TBC1 domain family member 1)
- CHCHD7 (coiled-coil-helix-coiled-coil-helix domain containing 7)
- ZWINT (ZW10 interacting kinetochore protein)
- STUM (stum, mechanosensory transduction mediator homolog)
- CAPN7 (calpain 7)
- ENPP1 (ectonucleotide pyrophosphatase/phosphodiesterase 1)
- HAUS5 (HAUS augmin like complex subunit 5)
- C1QA (complement C1q A chain)
- DLGAP1 (DLG associated protein 1)
- APEH (acylaminoacyl-peptide hydrolase)
- ADRA2A (adrenoceptor alpha 2A)
- EP400 (E1A binding protein p400)
- ARHGEF3 (Rho guanine nucleotide exchange factor 3)
- OR10J1 (olfactory receptor family 10 subfamily J member 1)
- CLASP2 (cytoplasmic linker associated protein 2)
- HLA-DRA (major histocompatibility complex, class II, DR alpha)
- RHPN1-AS1 (RHPN1 antisense RNA 1)
- CD80 (CD80 molecule)
- AOX1 (aldehyde oxidase 1)
- RAP1GAP (RAP1 GTPase activating protein)
- CRH (corticotropin releasing hormone)
- ADRA1A (adrenoceptor alpha 1A)
- BATF (basic leucine zipper ATF-like transcription factor)
- DNAJC9 (DnaJ heat shock protein family (Hsp40) member C9)
- EDA (ectodysplasin A)
- ACOX3 (acyl-CoA oxidase 3, pristanoyl)
- CALU (calumenin)
- IFNA2 (interferon alpha 2)
- CLSTN3 (calsyntenin 3)
- HMGXB4 (HMG-box containing 4)
- CLPX (caseinolytic mitochondrial matrix peptidase chaperone subunit X)
- SYK (spleen associated tyrosine kinase)
- ARHGAP12 (Rho GTPase activating protein 12)
- HTR5A (5-hydroxytryptamine receptor 5A)
- PEX1 (peroxisomal biogenesis factor 1)
- CLCNKB (chloride voltage-gated channel Kb)
- ATP6V0E1 (ATPase H+ transporting V0 subunit e1)
- CTRB2 (chymotrypsinogen B2)
- APOBEC3A (apolipoprotein B mRNA editing enzyme catalytic subunit 3A)
- FBXO24 (F-box protein 24)
- EYA2 (EYA transcriptional coactivator and phosphatase 2)
- NAXD (NAD(P)HX dehydratase)
- RIPOR1 (RHO family interacting cell polarization regulator 1)
- ASRGL1 (asparaginase and isoaspartyl peptidase 1)
- C2orf68 (chromosome 2 open reading frame 68)
- CAPN10 (calpain 10)
- C2CD5 (C2 calcium dependent domain containing 5)
- CHRDL1 (chordin like 1)
- CACNA1D (calcium voltage-gated channel subunit alpha1 D)
- WIPF2 (WAS/WASL interacting protein family member 2)
- ARID5B (AT-rich interaction domain 5B)
- CBFA2T2 (CBFA2/RUNX1 partner transcriptional co-repressor 2)
- CHRND (cholinergic receptor nicotinic delta subunit)
- ZNF768 (zinc finger protein 768)
- ARHGEF18 (Rho/Rac guanine nucleotide exchange factor 18)
- IL16 (interleukin 16)
- ALMS1 (ALMS1 centrosome and basal body associated protein)
- CDC14B (cell division cycle 14B)
- CFAP45 (cilia and flagella associated protein 45)
- DHRS7 (dehydrogenase/reductase 7)
- CAV2 (caveolin 2)
- ADCYAP1 (adenylate cyclase activating polypeptide 1)
- COPS7B (COP9 signalosome subunit 7B)
- HIGD1B (HIG1 hypoxia inducible domain family member 1B)
- CLTA (clathrin light chain A)
- APMAP (adipocyte plasma membrane associated protein)
- DNAJA2 (DnaJ heat shock protein family (Hsp40) member A2)
- ABI2 (abl interactor 2)
- DSG2 (desmoglein 2)
- AGO2 (argonaute RISC catalytic component 2)
- ZWILCH (zwilch kinetochore protein)
- ATXN10 (ataxin 10)
- FRS2 (fibroblast growth factor receptor substrate 2)
- DAPK1 (death associated protein kinase 1)
- HIGD2A (HIG1 hypoxia inducible domain family member 2A)
- KANSL1L (KAT8 regulatory NSL complex subunit 1 like)
- GNB5 (G protein subunit beta 5)
- ITGA7 (integrin subunit alpha 7)
- CCNA2 (cyclin A2)
- DTL (denticleless E3 ubiquitin protein ligase adapter)
- C5 (complement C5)
- CIZ1 (CDKN1A interacting zinc finger protein 1)
- ELP4 (elongator acetyltransferase complex subunit 4)
- DLGAP4 (DLG associated protein 4)
- PTK2B (protein tyrosine kinase 2 beta)
- CA12 (carbonic anhydrase 12)
- ITGA8 (integrin subunit alpha 8)
- ADRA2B (adrenoceptor alpha 2B)
- ADCY9 (adenylate cyclase 9)
- CDK2 (cyclin dependent kinase 2)
- BTF3P11 (basic transcription factor 3 pseudogene 11)
- TMEM230 (transmembrane protein 230)
- CYTH1 (cytohesin 1)
- ZC3H13 (zinc finger CCCH-type containing 13)
- EPS8L1 (EPS8 signaling adaptor L1)
- NOTCH1 (notch receptor 1)
- CLN5 (CLN5 lysosomal BMP synthase)
- CFH (complement factor H)
- ARHGAP28 (Rho GTPase activating protein 28)
- C1QB (complement C1q B chain)
- ACAA2 (acetyl-CoA acyltransferase 2)
- ACO2 (aconitase 2)
- FZD3 (frizzled class receptor 3)
- BTBD2 (BTB domain containing 2)
- TRIM13 (tripartite motif containing 13)
- COL1A1 (collagen type I alpha 1 chain)
- CRBN (cereblon)
- HCCS (holocytochrome c synthase)
- EI24 (EI24 autophagy associated transmembrane protein)
- CDH3 (cadherin 3)

Down-regulated or lower (187):
AGGF1, GATA3, ALOX12, CYTL1, DDOST, CMAS, ATP5MJ, GMPR2, CLDN9, EED, ADAM5, RPN1, CDC42EP3, ARFGEF2, CALU, FGFR2, ARSB, DBN1, GFI1B, MBTPS1, TGFBR2, TCERG1, DCAKD, PPP1R13B, HNRNPC,
GML, COL11A2, CAD, BCL6, ARHGEF40, ZC2HC1C, RAB31, ACTB, H2AC6, ARL3, SACK1E, ALAD, ZMIZ1, CHST3, DEGS1, GMIP, ATP6AP2, ITGB3BP, H2BC5, CD55, EIF4EBP1, ASTN1, ARHGDIA, BTN3A1, SATB1,
CAPNS1, H2AC4, ADCY1, GBA1LP, EPB41L1, ALOX12B, GK, EGFL6, BABAM2, ADAMTS7, DPYD, DNAJC4, AHCYL2, APPBP2, CCDC33, MVB12B, ARL2, CD47, COL16A1, HROB, ATP8B4, ASB1, ARMC8, ALOX5, DYNC1H1,
ATP6V1A, COPE, CNOT4, CDC16, CIB2, CD86, FXYD3, ADAMTS9, APOOL, GPX7, GTPBP4, IFRD1, ADCK2, CHD9, COL5A1, PSME2, HAMP, GUCY1A2, ATP6V1D, DSCC1, FRAT1, TFDP1, CLSTN1, BACH1, FOLH1,
DEPDC5, CD68, AMH, GP9, CES3, SLC37A4, FERMT2, API5, CLTC, CETP, ARAP3, DUSP3, BICD2, ADAM3A, ACYP2, FPR2, CHRNA4, CDH18, GABRG2, GNB3, AOAH, ELMO1, COX5B, GDF2, IL1B,
ADRB2, LSR, ASF1A, CACYBP, ARL2BP, INHBE, FUBP1, KHDC4, GFRA3, LAGE3, ANKHD1, ADGRE3, ADGRA2, APAF1, COL4A6, TRAM2, TIMM17B, GPATCH3, KIF14, GAS7, STAT5B, GUCA2B, DAXX, TFAP2A, IKBKE,
DDX27, FRAT2, CAPRIN2, CACNG2, ELOVL5, CPNE6, ARL1, AKT1, NCOA3, HSPG2, NENF, ATXN2, EGFR, PAFAH1B3, CADM4, C7, HHEX, PTPRC, ANKRD12, ANXA3, JMJD6, H2AC8, AMD1, ASNS, ARHGAP26,
ZNF862, CCDC40, APOA1, BCAR3, DDR1, AMBRA1, ACSBG1, SH3BP5, CDHR5, AMIGO2, CDKL5, ATP6V0A1

Set: CPC004 HCC515 24H-paroxetine hydrochloride-10.0
